Organism: Homo sapiens
Source: Enrichr library Sciplex Drug Perturbation Signatures 2025
Set type: genes differentially expressed after treatment with a drug or compound
Resource: https://jaspar.elixir.no/

Up-regulated or higher (500):
AACS, AAK1, ABCB9, ABHD12, ABL1, ABL2, ACAP3, ACSM3, ACTN1, ADAMTS14, ADARB1, ADCY7, ADGRB3, ADGRV1, ADNP, AFF4, AFG2A, AGO2, AGPS, AK1, AK3, AKR1A1, AMBRA1, AMMECR1, ANK3,
ANKIB1, ANO6, ANP32A, AOPEP, AP1B1, APPBP2, ARHGAP18, ARHGAP6, ARHGEF2, ARIH1, ARL15, ARL5B, ARL6IP6, ARRB1, ATE1, ATM, ATP11A, ATP11C, ATP13A3, ATP2B1, ATP6V0A1, AXIN1, BACH2, BAZ1B, BAZ2B,
BBX, BCAT1, BCR, BEND7, BICD1, BMPR2, BRD4, BRWD1, CA8, CADPS2, CAMKMT, CAMTA1, CAPN7, CAPZA1, CARNMT1, CASK, CBL, CCSER2, CD58, CDC42BPA, CDH12, CDK1, CDYL, CENPE, CEP162,
CEP57L1, CERS6, CFAP161, CHCHD6, CHD1, CHEK1, CHEK2, CHST11, CILP, CLCN3, CLEC16A, CLIC1, CLIP2, CLSTN1, CLTCL1, CMBL, COCH, COP1, CORO1B, CPPED1, CREB1, CTDSPL, CTPS2, CTTN, CUX1,
CYRIB, DCAF10, DCAF6, DENND4C, DENND5A, DENND5B, DGCR8, DIAPH3, DIP2B, DLAT, DLGAP3, DLK1, DNAJC1, DNMT1, DOCK9, DROSHA, DYNC2I1, E2F3, EEA1, EIF3E, EIF4B, EIF4G3, ELF2, ELOVL6, ELP4,
EPAS1, EPC2, ERBIN, ERCC1, ERP29, ETFA, EXOC3L2, EXOC4, EXOC6, EYA3, EZH1, FAM222B, FANCC, FAXDC2, FBXL17, FBXO9, FCHSD2, FERMT3, FGD6, FGF13, FHIT, FKBP5, FLOT1, FNDC3B, FOXP1,
FRYL, GABPB2, GALE, GALNT11, GALNT15, GALNT5, GAN, GLCCI1, GMDS, GMPR, GMPS, GNGT1, GPATCH8, GPBP1L1, GRB10, GSE1, GTF2I, GTF2IRD1, HACD3, HBE1, HBG1, HDAC4, HEATR1, HERC1, HERC4,
HEXB, HIBADH, HIF1A, HILPDA, HIPK2, HIRA, HIVEP3, HM13, HMMR, HNRNPC, HOOK2, IGF2BP3, IL16, IL17RA, IMPDH1, INTS6, INTS6L, INTS9, IP6K1, IQCK, IQGAP2, ITGA5, ITGAV, KANSL1, KANSL2,
KATNBL1, KAZN, KCNK1, KDM5B, KEL, KHDC1, KIAA0232, KIAA1958, KIF11, KIF13A, KIF13B, KIF21A, KLHL18, KLHL20, KLHL22, KLHL5, KLHL8, KRT18, LAPTM4B, LARP4, LCP2, LEO1, LIN28B, LMBRD1, LPGAT1,
LSM8, LTBP1, LYPLA1, MACO1, MAML2, MAN2A1, MAP3K14, MAP4K3, MAP7, MAPK1, MAPK14, MAPK6, MARCHF1, MARCHF8, MAST4, MBNL2, MBOAT2, MBTD1, MCAM, MEF2A, MEGF9, MGAT5, MGRN1, MICAL2, MLXIP,
MMS19, MORC2, MPDU1, MRPS25, MRTFA, MSI2, MSL2, MTHFD1L, MTHFR, MYO1D, MYO3B, NAA25, NBAS, NCAM2, NCK1, NCOA1, NEBL, NECTIN2, NFATC2IP, NFIA, NGLY1, NLK, NOL10, NOL4L, NOSTRIN,
NQO2, NR6A1, NRDC, NRF1, NSMCE1, NT5DC3, NUMB, OXSR1, PABPC1, PACS1, PBRM1, PCCA, PCCB, PCDHB16, PCGF5, PCM1, PCSK7, PDE7A, PDSS2, PHLPP1, PHTF2, PI4KA, PIGU, PIP4K2A, PLCB1,
PLCD1, PLEKHA5, PLEKHH2, PLOD3, POLA2, POLD2, POLR3C, POLR3H, POTEF, PPFIA1, PPM1B, PPM1E, PPM1F, PPP2R2A, PPP6R1, PPP6R3, PRELID2, PRKACB, PRKCE, PRR16, PTBP1, PTH2R, PTPDC1, PTPN1, PTPN11,
PTPN2, PTPN4, PTPN7, PUS7, R3HCC1L, RAB10, RAB1A, RAB5A, RAB6A, RAD23B, RAD51C, RAI14, RARS2, RAVER2, RBFOX2, RBM33, RBPJ, RCSD1, RELN, RERE, RHEB, RHOBTB3, RNF121, RNF217, RNF24,
RORA, RPL36A, RPLP1, RPN1, RPS25, RPS6KC1, RPTOR, RRAS2, RREB1, RRP36, RSPRY1, RYBP, S100A13, SBF2, SCAF11, SCN9A, SEC14L1, SEC23A, SECISBP2L, SERPINB9, SERTAD2, SETD5, SETX, SFMBT2, SFXN5,
SGMS1, SH3GL1, SHQ1, SIPA1L3, SLC18B1, SLC27A2, SLC2A3, SLC35E3, SLC35F5, SLC39A11, SLC44A5, SLC7A5, SLCO2B1, SMAD3, SMARCA2, SMG7, SMIM44, SMIM8, SMYD3, SND1, SNX29, SNX6, SOAT1, SPATS2, SPATS2L,
SPC24, SPG7, SPOPL, SPPL3, SPRED2, SRPK2, SS18, SSH2, SSR1, ST3GAL2, ST3GAL5, ST6GAL1, STAT3, STAU1, STMP1, SUPT6H, SUSD1, SYMPK, TACC1, TAF3, TAX1BP1, TBC1D5, TBL1X, TCERG1, TCF20,
TCF7L2, TCTN3, TEAD1, TENT4B, TFDP2, TFF1, TFR2, THADA, THOC1, TMEM108, TMEM117, TMEM120B, TMEM168, TMEM63A, TNIK, TNNT1, TNRC18, TRAF3, TRAP1, TRAPPC9, TRIM44, TRPS1, TTC1, TTC3, TTC7A,
TUSC3, TUT4, TXK, TXLNG, UBC, UBE2D2, UBE2E3, UBE3C, UBR3, UBXN4, UIMC1, ULK4, UNC13D, UQCRH, URI1, USP14, USP3, USP32, USP34, USP6NL, UTP20, VMP1, VPS13C, VTA1, WARS1,
WASF2, WDFY2, WDFY3, WDR12, WDR45, WDR5, WWC2, YES1, YIF1B, YLPM1, ZBTB40, ZBTB46, ZDHHC14, ZER1, ZFAND6, ZFYVE28, ZMIZ1, ZMYND8, ZNF207, ZNF394, ZNF438, ZNF609, ZNF638, ZSWIM6, ZZZ3

Down-regulated or lower (498):
TMOD3 ATP5MC2 MUSK APOC1 KRIT1 GTF2H1 FAM117A SLC3A2 USP24 BCLAF1 PITX1 RABGGTB ANKRD11 TXNRD2 MARCHF5 CEP192 NCBP3 STAT5A PRKAR2B FUBP3 INTS7 BRAF CCAR1 FOSL1 NDC1
FAU CCDC57 CGGBP1 CDC27 MYB RARS1 NAA50 PSMD1 PLIN4 CCDC138 FTL RPL4 POLE2 SRRM1 ATP6V1A CDK6 SEMA4B ASPM NCALD TAOK1 GART SMARCC1 PKN2 PDIA3 RCOR1
ASF1B AFF1 PTGES3 CENPK PARK7 EIF5B NPR2 RPS16 SLMAP CTSB YIPF4 ENOSF1 ATP5F1B MYO9B PHKB PPA1 HNRNPF OGT SKIC3 UBA6 GTPBP10 DYRK1A CRKL HCFC1 ADAMTS3
WSB1 B4GALT5 LONP1 BMP2K ZFC3H1 SCYL2 RAB27A DHX36 SORBS1 IGF2R H4C8 NMRAL1 WDR7 NUSAP1 CPED1 NSMAF SNX9 POM121C MZT2B SLC38A7 HLTF TAOK3 SZRD1 FAF1 UBE2L3
ELOVL5 UNC45A UROD BRCA1 RFWD3 MLEC MCM7 RPS15 IDE RSRC2 NUFIP2 FAM178B CCDC18 TXNIP PUM1 TUG1 LMAN2 ARID1A MARF1 ZKSCAN1 MCM6 RPS2 MIA3 CD55 STMN1
CTSC CCND3 ADAM10 PRKAR2A POMP CBX3 NALF1 LTAP1 PDIA4 ZNF789 PLOD1 FLNA SENP7 TBC1D15 TAF1 SPIDR VWA8 H2AZ2 MKLN1 RPS6 SLC6A8 LARP1 GUSB PRKAR1B PPP1R9B
PAXBP1 QSER1 CDC14A LRIF1 OSBPL8 SRSF4 VKORC1L1 TLK1 HPS5 MEIS2 HP1BP3 HADHA KMT2E DNAJC2 BIRC6 REV3L CEP128 SINHCAF MSN FASTKD1 ZNF592 EIF3M ELOF1 CDIN1 RPS17
LRCH3 TMEM87A NPRL3 SLC6A6 CAPRIN1 SBNO1 PPIL2 LETM1 PHF20 SPCS3 UBE4A NKTR ZC3H7A SMARCA4 DCAKD U2SURP PPP1R12A GDNF DNASE1 RFX2 SNRNP40 NUP133 NOLC1 FAM20B CKAP5
ABHD3 MARCHF3 SQLE FBXO34 USP12 NIPBL RPS3 PTP4A2 SET IGF1R KIF15 KIF14 ELAPOR2 PSME4 SGO2 MTOR HNRNPA3 HDGF TBL1XR1 IARS1 TMPO ZYG11A ACAP2 FNDC3A ENO1
PDSS1 PRKCSH PRRC2C GRAP2 ANKS1A TENT2 BRD2 EIF2S3 ASH1L IPO7 PFKFB3 PLEC ATAD5 CBFA2T2 SCAF8 MGA EEF2 PPP2R2D TAF4B EPRS1 GPC5 RPLP0 H2BC4 TAF15 WAPL
PPIB ZSCAN5A BST2 ACTR3 KDM1A PRKDC EDEM3 GPATCH4 LOC112694756 G3BP1 TYK2 PTTG1IP SUPT16H TOX4 NR1H2 KHDRBS1 IREB2 ABCF1 TMBIM6 PRC1 STXBP5 TOP2B TMED5 GOSR1 RBMX
KATNIP RPL15 SUMF1 CALR PKM DIAPH1 CUTA PPP2R5E CCNI ARIH2 CHCHD2 MBD4 MND1 CCDC47 IQGAP1 PNKP RPL31 NMT1 CR1L STEAP1B SLC2A1 MASTL HSPB1 MTCL2 PDXK
YWHAG KPNB1 ABO PPP6R2 GFPT1 MTFR1 PGPEP1 MOB3B CBX5 PRAME TMEM165 SUMO2 GLG1 PPM1G CRPPA RC3H1 XRCC4 DNM2 ATP2A2 POM121 HOMER1 NTMT1 ATG10 GAPDH DDX46
POLA1 RNF8 XRCC5 DDB1 RACK1 CAB39 TRIM24 NDUFS8 RPL12 MAST2 ZNF804A NUP214 CMIP RPL19 MDN1 AFMID RPL28 PPP2R5C TFCP2 BLTP3A FBXO28 PDPK1 TRIM56 KDM4B DSTYK
ST3GAL3 NAA11 CREB3L2 ANXA2 EPB41 FLNB TUBGCP3 SFT2D2 RABGAP1L CNOT2 BRCA2 RBM25 UEVLD ZBTB43 HYCC2 CDKAL1 KPNA4 FAR1 METTL8 CCT8 TPM4 MPHOSPH9 CDK12 FBXL13 TRIO
HERC2 SRRM2 P4HB SLC38A1 KDM3B ZFAND3 CBR4 TOMM70 TIMP1 HNRNPA2B1 HSP90B1 PNPT1 TIAM2 GNAQ RICTOR SIN3A SNX3 TCP1 HSPA9 SPG11 RPL7L1 CDC45 PPP1CA TSPAN14 AGPAT4
HSP90AA1 DYNLL1 PRPF40A MYO16 RPL11 TMEM59 CHD4 SOS1 MAP1B WARS2 EPHB6 MACF1 KIF2C PCLAF TNFAIP8 EIF3H POLR3G SERBP1 IGF2BP1 TPR IARS2 RPL30 SLF2 WDR26 MYL6
CSNK2A2 NMU DCTN4 MED13L ZMYM4 P4HA1 TMEM41B IMMP2L LATS1 UBR5 SEC13 ANGPT1 CTDSPL2 ENSA RAB11FIP1 NEK1 MCM4 KRT8 GOLGB1 FDFT1 PICALM ETV6 MYADM RBBP4 AMOTL1
RPS8 CLASP1 SREBF2 ZNF326 PRDX5 PSMD2 C2CD5 VIM RUFY2 DNAJC21 PEX14 PRR11 PSMD5 AHCY ZNF496 ACBD6 H2AC6 RRM1 EIF4G1 RAB5B GTF3C2 RAD51B XRCC2 STRN3 UPF1
ANK1 CSE1L ANTXR2 ZNF148 EIF1 NDUFV1 MTCH2 ITFG1 GABRG3 RO60 CLASP2 TOMM20 HNRNPR STAG2 ZNF175 METTL15 BTF3L4 HSP90AB1 AGPAT5 TGOLN2 BMAL2 POLK RNF115

Gene list: K562 TAZEMETOSTAT 1ΜM 24H
